# LJP006 HEPG2 24H-JW-7-24-1-1.11

Organism: Homo sapiens
Source: Enrichr library LINCS L1000 Chem Pert
Set type: genes differentially expressed after treatment with a drug or compound
Resource: https://clue.io/

Up-regulated or higher (49):
- ADGRE5 (adhesion G protein-coupled receptor E5)
- AKAP12 (A-kinase anchoring protein 12)
- ALOX5 (arachidonate 5-lipoxygenase)
- ANXA1 (annexin A1)
- ASPN (asporin)
- BGN (biglycan)
- C5AR1 (complement C5a receptor 1)
- CCN2 (cellular communication network factor 2)
- CD55 (CD55 molecule (Cromer blood group))
- CLEC2B (C-type lectin domain family 2 member B)
- CYP1B1 (cytochrome P450 family 1 subfamily B member 1)
- DKK1 (dickkopf Wnt signaling pathway inhibitor 1)
- DUSP6 (dual specificity phosphatase 6)
- FHL2 (four and a half LIM domains 2)
- GABARAPL1 (GABA type A receptor associated protein like 1)
- GABRP (gamma-aminobutyric acid type A receptor subunit pi)
- GBP2 (guanylate binding protein 2)
- GLRX (glutaredoxin)
- GZMA (granzyme A)
- HNMT (histamine N-methyltransferase)
- HTATIP2 (HIV-1 Tat interactive protein 2)
- HTR2B (5-hydroxytryptamine receptor 2B)
- IER3 (immediate early response 3)
- IFI44L (interferon induced protein 44 like)
- IGFBP1 (insulin like growth factor binding protein 1)
- INHBA (inhibin subunit beta A)
- INPP1 (inositol polyphosphate-1-phosphatase)
- ITGB5 (integrin subunit beta 5)
- JMJD1C (jumonji domain containing 1C)
- LRP10 (LDL receptor related protein 10)
- MX1 (MX dynamin like GTPase 1)
- NT5E (5'-nucleotidase ecto)
- PTN (pleiotrophin)
- RAB31 (RAB31, member RAS oncogene family)
- RGS5 (regulator of G protein signaling 5)
- RPP38 (ribonuclease P/MRP subunit p38)
- S100A12 (S100 calcium binding protein A12)
- S100A6 (S100 calcium binding protein A6)
- SAT1 (spermidine/spermine N1-acetyltransferase 1)
- SPOCK1 (SPARC (osteonectin), cwcv and kazal like domains proteoglycan 1)
- TACSTD2 (tumor associated calcium signal transducer 2)
- TCN1 (transcobalamin 1)
- TFF1 (trefoil factor 1)
- THBS2 (thrombospondin 2)
- TLR4 (toll like receptor 4)
- TM4SF1 (transmembrane 4 L six family member 1)
- TXNIP (thioredoxin interacting protein)
- VNN1 (vanin 1)
- WFDC2 (WAP four-disulfide core domain 2)

Down-regulated or lower (42):
- DHRS2 (dehydrogenase/reductase 2)
- SORL1 (sortilin related receptor 1)
- SST (somatostatin)
- CADM1 (cell adhesion molecule 1)
- AURKA (aurora kinase A)
- MYBL1 (MYB proto-oncogene like 1)
- ID3 (inhibitor of DNA binding 3)
- ABLIM1 (actin binding LIM protein 1)
- CYB5A (cytochrome b5 type A)
- CA12 (carbonic anhydrase 12)
- EPHX1 (epoxide hydrolase 1)
- FABP4 (fatty acid binding protein 4)
- JADE2 (jade family PHD finger 2)
- CA2 (carbonic anhydrase 2)
- CTNND1 (catenin delta 1)
- EREG (epiregulin)
- ID1 (inhibitor of DNA binding 1)
- PPP1R3C (protein phosphatase 1 regulatory subunit 3C)
- DDIT4 (DNA damage inducible transcript 4)
- NRIP1 (nuclear receptor interacting protein 1)
- CEBPA (CCAAT enhancer binding protein alpha)
- EFEMP1 (EGF-like fibulin extracellular matrix protein 1)
- MREG (melanoregulin)
- ADRB2 (adrenoceptor beta 2)
- HILPDA (hypoxia inducible lipid droplet associated)
- CALB1 (calbindin 1)
- KLK11 (kallikrein related peptidase 11)
- CDC25B (cell division cycle 25B)
- BIRC5 (baculoviral IAP repeat containing 5)
- CDC20 (cell division cycle 20)
- FSCN1 (fascin actin-bundling protein 1)
- HMOX1 (heme oxygenase 1)
- FGFR3 (fibroblast growth factor receptor 3)
- NSG1 (neuronal vesicle trafficking associated 1)
- CCL20 (C-C motif chemokine ligand 20)
- PGAM1 (phosphoglycerate mutase 1)
- GJA1 (gap junction protein alpha 1)
- P3H2 (prolyl 3-hydroxylase 2)
- PENK (proenkephalin)
- CCNA2 (cyclin A2)
- CTSH (cathepsin H)
- CAV1 (caveolin 1)
